# PHETA2

Organism: Homo sapiens
Source: CM4AI KOLF21J CRISPRi Gene Perturbation Atlas, Harmonizome

Up-regulated genes (211):
CST11, FFAR1, TMEM176A, ZNF366, ACSM1, GPR83, PHLDB3, TGFB3, MAGEB17, CCR4, ABCD2, PENK, PATE2, NLRP6, SLC5A9, SLC25A41, TMEM217, RHCE, LRRC10B, GLT6D1, PEBP4, BCAS3, EPPIN, RAB36, IGFL3,
ACER1, ULBP3, IRF4, GNAT3, C6orf58, OR6B1, MYL10, RAD54L2, CCDC68, ACTC1, MAL, SSTR1, NHERF4, UTP23, GPR146, DLX3, OR10A4, CDH19, BTC, CHRNG, SLC28A3, DSEL, FBLN1, FGF8, SSTR4,
EFCC1, GOLGA6B, H4C4, ERICH6B, ASB9, PTPRU, NXPH2, SLC6A17, AWAT1, CAPSL, FGF18, USF2, MYO1D, ATOH7, LOC124903372, OXER1, PRX, IL1R1, SPRN, RAX, PHYHIPL, USP8, ESCO2, NLRP8, MPIG6B,
HDC, LCNL1, GPR162, CFAP299, AMPD1, OR56B2, AMOTL1, CCDC70, KIF1A, MYF6, LURAP1L, EDN3, DDX53, SLC31A2, RERGL, GSAP, HTRA3, AGXT2, CIB4, PIMREG, RAD51B, CCDC17, TDRD6, BMP8B, GADL1,
S100Z, FAM9B, IL22RA1, NHLRC4, FAM177B, KRTAP13-4, CREB3L3, SRGN, NPY2R, GSC, APOH, WDR97, PCDHB4, LPAR6, UQCRHL, EBF3, MEIG1, VPREB3, CD1D, TAS2R46, ATG2A, VN1R1, PSD2, MLN, PIGZ,
EXOC3L1, ERCC3, CLEC14A, PMP2, PPRC1, MLC1, NPPB, OR1C1, EIF3CL, MS4A4A, IRF5, CD22, SLC9C2, FEZF1, EEF1G, KCNJ9, BANF2, OR9H1, GOLGA6L24, FCER2, HACD3, SNX11, LTB, RAB7B, WFDC9,
ANKRD33, FUT6, CRYBB2, IP6K3, MAGEA2B, NANOS1, VMO1, RD3, ASCL2, TNIP3, GATA6, SLC17A9, PRR35, SLC2A5, YAF2, AHSG, TRIM74, HBZ, RNF222, DPPA2, CES4A, SYT7, EREG, HGD, TNFRSF19,
USH1G, SPMIP9, RAMP3, SPAG6, SCN10A, RTL9, ATP10B, RNASE9, TOR3A, KRT26, ALDH1A1, PCDHB11, HES4, ISLR2, SCNN1D, HES3, CACNA1S, FCRLB, TFAP2A, TMPRSS12, SLX4, KLLN, TFAP2B, MANSC4, TMED6,
THTPA, BTBD19, GUCY1A1, CNTNAP3B, NRAP, SGPP2, ACSL5, ALPG, PODNL1, TMEM215, MSX1
